# BRD-K88573743_A443654_HME1_3_h_1.11_um

Organism: Homo sapiens
Source: Harmonizome dataset LINCS L1000 CMAP Signatures of Differentially Expressed Genes for Small Molecules
Set type: small molecule perturbation
Association: gene-small molecule associations by differential expression of gene following small molecule perturbation
Measurement: gene expression by L1000 assay

Increased expression (53):
- 1060P11.3
- ADH1B (alcohol dehydrogenase 1B (class I), beta polypeptide)
- ALDH5A1 (aldehyde dehydrogenase 5 family member A1)
- ASRGL1 (asparaginase and isoaspartyl peptidase 1)
- BCAT1 (branched chain amino acid transaminase 1)
- CARMIL1 (capping protein regulator and myosin 1 linker 1)
- CILP (cartilage intermediate layer protein)
- CLIC5 (CLIC family member 5)
- COL11A1 (collagen type XI alpha 1 chain)
- COMP (cartilage oligomeric matrix protein)
- COMT (catechol-O-methyltransferase)
- CYFIP2 (cytoplasmic FMR1 interacting protein 2)
- EPCAM (epithelial cell adhesion molecule)
- F13A1 (coagulation factor XIII A chain)
- FGF9 (fibroblast growth factor 9)
- FZD6 (frizzled class receptor 6)
- GPC4 (glypican 4)
- GPX3 (glutathione peroxidase 3)
- HLA-DQA1 (major histocompatibility complex, class II, DQ alpha 1)
- KRT8 (keratin 8)
- MAGEA3 (MAGE family member A3)
- MAGEA6 (MAGE family member A6)
- NLRP2 (NLR family pyrin domain containing 2)
- NMU (neuromedin U)
- NPDC1 (neural proliferation, differentiation and control 1)
- NUPR1 (nuclear protein 1, transcriptional regulator)
- PAPSS1 (3'-phosphoadenosine 5'-phosphosulfate synthase 1)
- PECAM1 (platelet and endothelial cell adhesion molecule 1)
- PLCB4 (phospholipase C beta 4)
- PLPPR4 (phospholipid phosphatase related 4)
- PPP1R1A (protein phosphatase 1 regulatory inhibitor subunit 1A)
- PRKAR2B (protein kinase cAMP-dependent type II regulatory subunit beta)
- PSIP1 (PC4 and SRSF1 interacting protein 1)
- QPRT (quinolinate phosphoribosyltransferase)
- RNF130 (ring finger protein 130)
- RUBCNL (rubicon like autophagy enhancer)
- RXYLT1 (ribitol xylosyltransferase 1)
- SCD (stearoyl-CoA desaturase)
- SH3YL1 (SH3 and SYLF domain containing 1)
- SLC26A2 (solute carrier family 26 member 2)
- SLC39A4 (solute carrier family 39 member 4)
- SMYD3 (SET and MYND domain containing 3)
- SNX10 (sorting nexin 10)
- SPINT2 (serine peptidase inhibitor, Kunitz type 2)
- ST6GAL1 (ST6 beta-galactoside alpha-2,6-sialyltransferase 1)
- SULT1A1 (sulfotransferase family 1A member 1)
- TMT1A (thiol methyltransferase 1A)
- TNS3 (tensin 3)
- TSPAN13 (tetraspanin 13)
- TSPAN7 (tetraspanin 7)
- VGLL1 (vestigial like family member 1)
- VWA5A (von Willebrand factor A domain containing 5A)
- WIF1 (Wnt inhibitory factor 1)

Decreased expression (142):
SERPINB2, HES1, SLC20A1, DDIT4, IER3, MAFB, CHST2, TSC22D2, EGR3, BASP1, NR4A2, S100A12, BAG3, JUN, CCNE2, UTP3, CST7, NDRG1, BTG1, SOD2, SMAD3, KLHL9, JUNB, IGHM, IGKV4-1,
RIN2, KRT5, DYRK3, ZFP36L2, BIRC3, CCNF, BCL3, NUP62, PRPF4, CEBPB, ZFP36, HMOX1, PKP1, BHLHE40, KEAP1, TGIF1, MCL1, CXCL3, TACSTD2, ZMIZ1, RND3, SERTAD2, PTX3, SDC4, MAT2A,
GEM, KRT14, MARCKSL1, TNFAIP3, THBD, NFE2, NFIL3, CDC25A, CEBPD, CDCA4, CHIC2, TUFT1, DUSP6, KLHL21, SOX4, TUBB3, RHOB, CXCL8, HSPA1A, NEFM, CCL20, ATF3, LIF, PDZK1IP1, ADRB2,
KLF4, EGR2, IL1B, FOSL1, PDGFA, TUBB4B, CXCL1, SOX9, CALML3, TFF1, JUND, SUV39H1, NAMPT, NOP16, IL1RN, NRIP1, DUSP2, HBEGF, DNAJB1, RGS1, IL6, IER5, ADO, SGK1, NFKBIA,
IL32, IGL, SIK1, CKS2, ADM, RGS2, CXCL2, ICAM1, ZFP36L1, SLC16A3, SNAI2, MYC, CCL5, RNF19B, JMJD6, CCL4, DUSP1, SYNJ2, KRT6B, RAE1, ZYX, LYPD3, DUSP4, HOXA5, ZC3H12A,
DUSP5, LTF, CA12, AREG, PPIF, ARL4C, XBP1, KCTD12, ELL2, YTHDF1, PHLDA1, IER2, MAFF, WEE1, DSG3, AURKA, TIPARP
